# SHARPIN

Organism: Homo sapiens
Source: Harmonizome dataset LINCS L1000 CMAP CRISPR Knockout Consensus Signatures
Set type: gene perturbation
Association: gene-gene associations by differential expression of gene A following perturbation of gene B
Measurement: gene expression by L1000 assay

SHANK-associated RH domain interactor.  (NCBI Entrez Gene Database, 81858)

Increased expression (250):
S100P IFI27 SLC38A1 AMIGO2 S100A8 SEMA3C CD40 KCTD12 AQP3 S100A9 DHRS2 SGK1 KRT7 TACSTD2 HSPH1 GPNMB DEFB1 SCGB2A2 SLC39A8 CLGN GATA6 CPE DNAJA1 EMP2 DNAJA3
CEACAM6 CXCL13 ALCAM CXCL9 SLC2A10 CXCL11 DDX21 LYPD3 SCGB1D2 DDX10 SCGB2A1 BAMBI G0S2 KLK10 HSPA1A CCL19 HMGCS2 TFRC GPRC5A JUP ATF3 EEF1A2 TRIM29 PTGER4 MSLN
TGM2 DDX42 CLIC5 C7 IL18 TBC1D9 CRP LAMB3 GNAS CHST15 SLPI ST6GALNAC2 PAPSS2 PERP PPL CXCL10 SLC31A2 HACD3 ANXA1 ALOX15B MAP1LC3B MBD2 TM4SF1 BID KRT23
CHI3L1 CLCA2 ZBED2 CTNND1 CSTA IL1RN SLC1A1 SERPINB8 MNDA QPCT TIMP3 NPRL2 LXN WT1 FABP4 KRT13 SIK1 POU2AF1 TPD52 BAG1 IFIT1 MAMLD1 MX1 CCL18 ALOX5
IRS1 RFX5 TGFA MS4A3 BAZ1A RFTN1 ZW10 EPS8L1 GABRE VCL SCARB2 CRISP3 TCN1 APOL1 C1QB DNAJB1 ZBTB10 KRT14 AKR1B10 HIGD1A KRT15 LYPD1 UCP2 CSF2RB MGLL
PRKACB RGS13 CEBPB ITPRID2 SLC7A5 MSL1 HTRA1 CHIT1 UGT2B17 CLCA4 GALNT3 CA2 GNE KLK7 DNAJC6 C1QA CD44 GPD1L HLA-DQA1 KLF4 WDR26 LCN2 RHBDF1 LAMA3 CMAS
ZNF281 FXYD3 KLK6 GBP1 HMGA1 NSDHL MET HSD11B1 FBXO21 TSPAN8 DENND2D S100A14 GSPT1 LAMP3 DLX2 FAIM RNPS1 TNFRSF21 AKAP9 CUX1 LITAF CAST WWC1 KLK11 SLC20A1
TSPYL5 ATP6V0A4 ADAMDEC1 HSPA6 CLC DPP8 PTPRK RRS1 PIEZO1 CCN2 SERPING1 SGCE NELL2 POLR3E CYP1B1 FDPS EIF5 MYO5A SIDT2 ARID4B NT5E RHOF DSP PDXDC1 SCEL
SCPEP1 CRK NPY1R ZNF185 HSPA8 MVP PUM3 SLC35F2 RAPGEF2 CD72 TFPI2 PDPK1 IRF6 ZMIZ1 MIR22HG PLBD1 WASF1 FABP5 P2RX5 PAX5 TLR4 LRPPRC GSTM3 RRAGD AKR1C2
H1-0 PTS SCUBE2 BASP1 ENDOD1 TPBG UBAP2 TFAP2C NUDT9 MPRIP PFKM FYCO1 PALLD PTP4A1 CELSR2 BLNK CAPN2 IL1R1 GLOD4 H2BC5 IDI1 ELF4 FIS1 SOX4 TRIM33

Decreased expression (250):
GAPDH IL13RA2 GAL LTF REG1A MGP AKR7A2 NES UCHL1 LOX SLC4A4 FBN2 PGC CTNNB1 CXCL14 RPL36 DCUN1D4 AKR7A3 IFITM2 CD320 PROM1 NUSAP1 FCGBP LYN GPM6B
COQ8A PRDX4 ASPN CAPZB SKP2 AGT RBPMS TWIST1 CASP2 DCXR CXCL5 UFM1 TRMT5 ZDHHC6 TIMP4 ZBTB18 PFN1 IFITM1 RGS5 GSTT1 DHDDS PLOD2 CRLF1 SDC2 EYA1
SPINK2 KCNN2 IMPA2 CRABP1 LGR5 MFAP2 DDOST PCOLCE OLFM1 HAMP CDCA4 SELENOW POLG2 NREP DNMT3B RXRA ZNF395 ISYNA1 AKAP12 GOLGA8H EXOSC4 ENO2 DNAJC15 TUBB2B LARS1
CHRNA3 BMP4 SERPINA3 RPL29 ENO1 PGGHG LSP1 COL21A1 PTN FAM117A CROCCP2 MXRA8 SNX11 CHPF NUDT11 RAB20 ATP6V0E2 PFKL PTPRZ1 MLF1 P4HB SIRT3 MYCN CNPY3 ASPSCR1
ACTB RBKS TMX1 NOTCH3 EGLN3 CYB561 GAP43 CXCL3 SUV39H1 LGALS1 DACH1 OCRL CAPN6 RNF125 ARHGAP26 CRYL1 FABP7 RPL35 FAHD2A PLA2G2A REG3A CSRP1 VWA1 TASL POLR1D
GSTA1 CHST2 KHK CXCL2 ILK PELI2 MCM5 FMO2 PRR5 RIN3 ENPEP POLR2E CCN3 GPC4 BGN ELN NXT2 NANOG NQO2 SFRP1 HOXA5 HMGN2 RPL35A PRKCZ PMM1
PBX3 EVL PDGFD SLC25A1 JAM2 ITGA5 AP2M1 SMYD2 NUTF2 SCRG1 POSTN NBL1 PXMP2 TNFRSF1B HMGB2 SMYD3 C1QTNF3 MRPS2 OTUD3 ADCY2 GPR183 PLOD1 LRRN3 HIC2 KIF20A
DAAM2 CBS KRT19 MYO1F ZBTB20 NDUFB7 CDO1 EPHX3 NCAM1 IFITM3 ANP32E NEK3 MAN1C1 GLIPR1 CHMP6 CDK5RAP3 HNRNPL POP5 KAZN POLR2L SERPINB6 B9D1 CHP1 ARB2A COXFA4L2
BHMT EIF4EBP1 ANKS1B PHC1 EEF1D TENM1 L1TD1 ACTG2 PRDX2 AP1S2 TNC NRN1 WFDC2 AURKAIP1 POU5F1B NPIPB3 TOX BCHE CPNE1 ALDH4A1 COPZ2 NMB LY86 IFT52 INSM1
LOC730101 TBCD ADAMTS5 GPC1 MEN1 COPE CHIC2 OLA1 FKBP10 WIF1 ADCY1 DNALI1 OGFOD3 ARHGAP15 SPARC EPHX2 PCNA ARHGEF40 NSL1 CCDC28A UNC119B PPP1CB RNPEP MID1 SELL

Link: https://ncbi.nlm.nih.gov/gene/81858
